BG-1031
Homo sapiens, Enrichr library LINCS L1000 Chem Pert Consensus Sigs

Set type: genes differentially expressed after treatment with a drug or compound
Resource: https://maayanlab.cloud/sigcom-lincs/#/Download

Up-regulated or higher (245):
ABCA2 ABCA8 ABCB1 ACAA2 ACADM ACKR3 ADA ADAMDEC1 ADAMTS1 ADGRG2 AIM2 AKR1B1 AKR1B10 ALDH7A1 ANGPTL4 ANO3 AOX1 AP1M2 AP5M1 APOA1 AQP3 ARF3 ARHGAP29 ASPH ASS1
ATAD2 AURKB BAD BANF1 BBOX1 BDH2 BEX3 BMP2 BST2 C4BPB C9 CA12 CALR CAMK2N1 CARHSP1 CASP3 CCN5 CCNB1 CD3G CD79A CD9 CDC20 CDC25B CEP55 CFD
CGA CHEK1 CLCA1 CLDN7 CLDND1 COL4A5 CPS1 CRABP2 CRK CRTC3 CTSC CYB5R2 CYBA CYP26B1 DAD1 DBI DEFA5 DEFA6 DEFB1 DERL2 DFFA DHRS2 DLGAP5 DMTF1 DSE
EBI3 EFHD1 EIF5A ELANE ERBB2 ETHE1 FAH FAM171A1 FBXO21 FBXO46 GABRE GALNT6 GATM GBA3 GGH GOLT1B GRINA HDGF HMG20B HMGB3 HMGCS2 HMGN3 HOMER3 HOXC10 HOXC6
HSD11B1 IFI16 IFITM2 IFITM3 IGF2BP3 IGFBP6 IKZF1 IL13RA2 IL15 JUND KDELR1 KIF11 KLK5 KLK6 KRT14 KRT17 KRT18 KRT7 KRT8 LACTB2 LIMA1 LPAR1 LYPD3 MAGEA12 MAGEA3
MAGEA6 MAP7 MAPK13 MCM3 MDFIC MELK MINK1 MKNK1 MLF2 MMD MTA1 MYBL2 MZB1 NAT2 NCAPD2 NCKAP1L NDC80 NDRG1 NECTIN3 NETO2 NIT1 NPDC1 NR1H4 NTS NUP85
NYNRIN OPTN OTUB1 PAX6 PBK PCK1 PCLAF PCSK1 PDK4 PDZK1IP1 PFN2 PGAM1 PIEZO2 PIH1D1 PIP PKM PLA2G2A PLS3 PPP2R1B PRDX1 PRKACB PRKD3 PSMB6 PSMD2 PTBP3
PTHLH PTTG1 RAB13 RABAC1 RAD23B RAD51 RAD51AP1 RARRES1 RBM34 RECQL RHOBTB3 RNF167 RRM2 S100A14 S100A7 SAV1 SCNN1A SELENOP SERPINB2 SERPINE2 SF3B4 SGCE SGPP1 SH3GL3 SHMT1
SHOX2 SI SLC1A1 SLC38A1 SNX7 SPINK1 SPTSSA SST STMN2 STX1A TAF15 TARP TBL1X TCEAL9 TCP1 TDO2 TECR TK1 TMEM106C TMEM14A TMEM45A TNFRSF1A TNFSF13 TOMM34 TOP2A
TP53I3 TPBG TPD52 TRIP13 TRIP6 TRPA1 TSPAN12 UBE2C UBE2G1 UBQLN2 UCP2 UGT2A3 UGT2B15 UGT2B17 UGT2B28 VNN1 VPS72 VTCN1 ZBED2 ZNF580

Down-regulated or lower (244):
ABCG1 ACTG2 AGR2 AHR AHSP ALAS2 ANKRD10 AP1S2 APOC1 APOD AREG ARL4A ARL6IP1 ASPN ASXL2 ATG3 ATXN7 BCL2A1 BGN BTG1 C5AR1 CD200 CD46 CD58 CD93
CDH1 CEACAM6 CHD1 CHST2 CHSY1 CLEC4A CLEC7A CNN1 COG7 COL10A1 COL11A1 COL18A1 COL5A1 COL5A2 COQ8A COX7A1 CREB3L1 CST3 CTSE CTSH CUEDC1 CXCL8 CXCR4 CYP4B1 DCHS1
DDX21 DENND5A DES DLC1 DNAJA3 DNAJB6 DNASE1L1 EDNRA EFNB2 EGR1 ELOVL2 ELOVL5 EOGT EPCAM EPS8 ESR1 EYA2 FAM149A FBP1 FCGR2A FEZ1 FILIP1L FOS FOSB FXYD3
FZD5 FZD7 GADD45A GDF15 GEM GMPR GPM6B GPX2 GPX7 GREM1 GTF3A HAGH HEY1 HIC2 HIPK1 HNMT ICAM2 IER5 IL1RN IRF7 IRS2 ISLR ITGA4 ITGAM JAG1
JMJD1C JUN KCNE4 KCTD12 LAMA4 LAMC2 LAMP5 LEF1 LGALS3 LIMS1 LMO2 LRIG1 LYZ MAFB MANSC1 MECOM MICAL2 MLF1 MLPH MMP11 MOXD1 MS4A6A MSLN MSMB MTCL1
MUC16 MUC4 MX1 MYBPC1 MYCL MYH10 MYH11 MYLIP MYLK MYO1B NANOG NEDD9 NELL1 NEU1 NME4 NPIPB3 NR4A2 NT5E OAT OGFRL1 OLFML3 OSR2 PAK1IP1 PDLIM5 PDZRN3
PELI1 PER2 PGC PIP5K1B PLK2 PLN PLPPR4 PODXL POSTN PPM1H PPOX PPT1 PROM1 PRRX1 PTPRE PTPRZ1 PUM1 PYCARD RAMP1 RASA4 RBP1 REPIN1 RGS1 RNASE6 RPL36
RPS26 RSAD2 RSRP1 SAMD4A SAT1 SCUBE2 SERINC5 SERPINB1 SERPINB9 SERPINF1 SFRP4 SIM2 SLC15A2 SLC22A4 SLC25A37 SLC30A1 SLC35A5 SLC47A1 SLC6A14 SMYD2 SORBS1 SPARC SPRY1 SPRY4 STC2
STK17A SULF1 TAL1 TBC1D8 TESC TFR2 TGFBI THBD THBS1 THBS4 TMC5 TMEM131L TMEM158 TMEM231 TMOD1 TMX4 TNFRSF10B TNFRSF21 TNFSF10 TOB1 TOMM20 TPPP3 TREM1 TRIB2 TRIM24
TRIM8 TRPS1 TSC22D1 TSPAN13 TSPAN7 TXNIP UGCG VCAN VGLL4 XK ZBTB18 ZDHHC7 ZMYM2 ZNF217 ZNF331 ZNF423 ZNF512B ZNF589 ZNF652
